PPARG knockdown 96h HEPG2
Homo sapiens, Enrichr library L1000 Kinase and GPCR Perturbations

Set type: genes differentially expressed after knockdown, knockout, mutation or overexpression of the named gene
Resource: https://clue.io/

Up-regulated or higher (300):
NPY2R, ZNF205-AS1, APC, FBXW11, CNGB1, ZNF460, ANKRD36BP2, MC3R, CACNA1C, ZMYM5, ZNF613, RNF6, PDE4A, OR2B6, STRN4, ADCY1, SAA3P, CNTNAP3B, TAF4B, RBMS2, ARSD, VN1R1, WIZ, DCAF13, USP49,
ESS2, VRK3, RARS2, MUSK, MIER2, ST8SIA1, OR10C1, RABEP2, CNOT2, PTPN21, SP3P, ATXN3, H4C7, CDH10, PPP4R4, CYTH2, KRTAP4-7, CHERP, ZNF614, ARID1A, ZBTB33, KIF25-AS1, FBXO22, GNG13, DNAJC28,
ACAD10, EMX1, CCDC93, SCN3A, PIN1P1, SMIM8, HS3ST3B1, IST1, PSORS1C1, SCRT1, MAU2, BAZ2A, SLC22A13, EEA1, POM121L2, ZNF3, AURKC, IFNA6, TRMT1, PDCD1LG2, F2RL2, MICOS10P1, MLL4, GTPBP10, CROCCP3,
OSBPL7, MTTP, STXBP1, LCOR, MCM3AP-AS1, RNF216, TAOK2, GON4L, HES2, WNT1, ZBTB7A, CLTC, ZNF197, MYO9B, HUS1, SLC14A2, PRDM16, RASA3, HS3ST1, KIF2A, TMEM94, CCT8, STX6, ICOSLG, EPM2A,
MYO7B, TBC1D22B, NPHP1, GRK4, FAM153A, ANKS1B, CYTH3, ACOXL, DUSP7, HS6ST1, MARK3, CPSF4, MTRF1L, RORB, MAP2K7, TEX12, MC1R, MYEF2, GNAT1, MROH9, DBH, IMPG2, BTRC, H2BC11, RNF25,
RNFT1, IL5RA, MON1B, PGF, ACHE, NPC1, ZNF442, BCL2, TBX2, ZNF549, MAML1, EFR3B, RBM5, CNGA1, BMP3, ZNF225, REPS1, ATF7IP, LOC100130741, CRELD1, ZNF668, HCRTR1, PI4K2A, URB1, PLA2R1,
MAGEC3, PCDHGA3, FAS, HOXD9, FAM234B, MKRN7P, UNC5C, SNAPC3, GOLGA6A, IFNA5, TLL1, MAGEB3, CHRNB3, CRYGA, PCDH11X, DOP1B, PURG, KCNH1, PCDHGA11, PCDHA2, NXPH3, HTR7, PPP1R37, SCRN3, LDLR,
BTN2A3P, PREX2, PAX3, OR2J2, CDK3, TACR1, GNL3LP1, NIN, IFNW1, ELL, PPARA, PYCR3, USP32, ADRA1A, RPL7, CHRNB4, PPARD, LLPH, GNA13, RFPL1S, ZNF174, BLZF1, POU6F1, KNL1, PAX7,
ZNF234, OR7C1, CIRSR, KIAA0408, AP4E1, KCNJ5, DLGAP4, MAPK8IP3, ZXDB, LOC257152, DDR1-DT, KCTD20, H2AC15, BPESC1, ZNF484, LOC284244, GRIK5, MAGEB4, BACH1, LOC100130331, PAX4, FGF8, PELO, SNX16, PRDM8,
GADD45A, ST3GAL2, DSTYK, MBD1, TMLHE, NCOR2, ELAC1, SCAND2P, TEX41, NABP1, LOC57399, FKRP, SLC25A42, LMBR1L, RBMXL2, ZNF574, ETV6, ZNF480, STAMBPL1, HLA-DOA, KDM6B, ATP2B3, EPS15L1, NDOR1, ASIC1,
GRM2, PCDHA6, YJU2B, GPR4, ADRA1D, OPRD1, CHRNA4, TRAF6, TNFRSF10C, DOCK5, LOC100131298, KIAA0087, MCF2, PAX1, BTBD7, DTX3, SCNM1, H3-4, DHX34, NPFF, FSCN2, CENPI, ZNF132, RAPSN, NR2C2,
EFNA2, CALCR, TOP3B, ATPAF2, NAB2, ELAC2, CACNA1B, CDK13, OR7A10, CNOT4, FLJ13224, CYP2U1, GRIK1, HRH4, MTNR1A, GDNF, DCC, PDC, ATG4B, CACNA1H, FN3K, SRRT, NRDE2, RASAL2, WRNIP1

Down-regulated or lower (300):
RECQL5, DNM1, WASHC3, PHF2, RPS3, ARL3, EFCAB6, CHRD, PPP2R1B, NFX1, METTL4, ENOPH1, EXOSC2, PRRG3, CFAP44, OR7C2, FGF23, SLC25A44, RPL22, RNF31, METTL25B, TRPV1, ERLIN2, SLC66A1, NAT9,
RPS6, RPS10, ST7L, GPRIN2, SLC5A2, HTR6, RPL34, GALK2, PCNP, MT4, TAFAZZIN, HRH3, KCNK7, ANGEL2, CFAP70, EDEM2, KDELR2, QPRT, BTN1A1, STOML1, H2AP, ASTE1, NAGLU, PCNA, THTPA,
DHX57, RPS29, LSM14A, RPL41, NIT1, EDAR, CCDC134, AGFG2, MAP3K12, KIAA1654, H6PD, OXT, EEF1A1, NCR2, TNKS, PKD2L1, TSR2, NRP1, GMPR2, AKAP11, MAPRE3, COLQ, HGH1, MAB21L4, THRB,
RPS15A, SCNN1D, ENTREP2, RPL24, WDR25, ATP6V0A2, BMP8B, NOS1AP, SGK2, RPL7A, INTS7, RPL13A, UNC119, RUNX2, OR2S2, TARDBP, HIVEP3, SPG21, RRH, RPL32, IFT25, GOLGA1, PIGO, AOC2, ZNF335,
GSTZ1, MED8, NVL, BAZ1B, U2SURP, BICRAL, PAAF1, DUS2, AMELY, PPP1R2, CCDC51, TUB, DCUN1D4, TINF2, HNRNPF, RPL36A, PRKAR2A, WNT8B, ARR3, CCDC25, SUCLG1, WDR55, LILRA5, CMKLR1, TIMELESS,
PRPF38B, LGALS13, ABHD10, CENPS, LRRC23, TRIM3, ETFB, PRORP, H3C6, ANXA7, ZNF639, DNAJC16, GDF15, DHX58, LRRC75B, PCYT2, DNAH2, FAM86C1P, C3orf36, RPL23, EPB41L2, UFSP2, LOC441601, NPAP1, SCP2,
FLRT1, DYNC1LI1, FANCC, KYAT1, PPM1G, RPL9, PPIA, RPLP1, NLE1, ALDH3B1, ELP1, TMEM109, KRT8, NEDD4, TK2, FKBP4, PKMYT1, NEK1, GET1, GSTCD, PSME1, SPON2, KLF15, ADCY10, C13ORF41,
EIF2AK2, TNK1, NUP88, TM2D1, LINC01587, GALK1, LILRB4, ART1, COG2, PVT1, LOC100507164, POLE, NUDT18, AURKA, SFRP5, RPS4X, CRY2, SURF1, CPS1-IT1, SLC68A1, RPL27, FBXL15, RPS13, ICMT, ENTR1,
RPLP0, ATRAID, IKBKG, MGAT1, SCIN, RPL19, DPYSL2, CFAP74, TMCO6, KCNJ14, AP3S2, HPF1, DHX35, BRF1, GAS8-AS1, FOXJ3, OGFOD2, SETD3, FBXO9, POLA1, CPNE3, RAB3D, HNRNPU, RALGAPA1, SEC23IP,
NPLOC4, RGSL1, NIPSNAP1, PSMC3IP, GINS3, EVI5, ARHGEF10L, TAB1, WWOX, ZSWIM1, RPSA, RPS3A, FAM90A1, INPP4B, RPS27, EIF2B5, SOCS3, CEBPB, ACTB, TRIB1, ARMCX4, TTC31, SCCPDH, BICDL1, RPL12,
TMCO1, E2F4, TPT1, SLC5A5, LSM12, PCSK7, RPL30, SRSF1, PTPA, MNX1, LOC100131825, DAG1, TRAF2, CDKL2, LENEP, SLC12A4, CBX2, FBXO40, OVOL2, GPATCH4, RPL37, GUCA1B, DOLPP1, ARL6IP4, TRAIP,
OPRL1, ETV3, ACBD4, PRKAA2, AP1AR, PPARG, NCKIPSD, ARMH3, MUTYH, PYCR1, ABCB8, RBM19, SDHB, UBE2D4, OXA1L, RDH5, TRMO, HTR1A, SCML1, GEMIN6, PPP6R3, APTX, NUCB2, SF3A3, STRA6
